# levamisole-7450

Organism: Homo sapiens
Source: Harmonizome dataset CMAP Signatures of Differentially Expressed Genes for Small Molecules
Set type: small molecule perturbation
Association: gene-small molecule associations by differential expression of gene following small molecule perturbation
Measurement: gene expression by microarray

Increased expression (96):
- STARD8 (StAR related lipid transfer domain containing 8)
- RNF39 (ring finger protein 39)
- MAP4 (microtubule associated protein 4)
- GK (glycerol kinase)
- TICAM1 (TIR domain containing adaptor molecule 1)
- HNF1A (HNF1 homeobox A)
- RECQL5 (RecQ like helicase 5)
- F2R (coagulation factor II thrombin receptor)
- TDRKH (tudor and KH domain containing)
- SUGP1 (SURP and G-patch domain containing 1)
- TTC9 (tetratricopeptide repeat domain 9)
- FLCN (folliculin)
- EGFR (epidermal growth factor receptor)
- ABCA1 (ATP binding cassette subfamily A member 1)
- NDE1 (nudE neurodevelopment protein 1)
- ITGB3 (integrin subunit beta 3)
- PIDD1 (p53-induced death domain protein 1)
- BMP6 (bone morphogenetic protein 6)
- SIRT3 (sirtuin 3)
- KRT15 (keratin 15)
- AQP3 (aquaporin 3 (Gill blood group))
- HLA-DOA (major histocompatibility complex, class II, DO alpha)
- DLK2 (delta like non-canonical Notch ligand 2)
- RANBP1 (RAN binding protein 1)
- NOVA2 (NOVA alternative splicing regulator 2)
- RREB1 (ras responsive element binding protein 1)
- APBB3 (amyloid beta precursor protein binding family B member 3)
- PIK3CD (phosphatidylinositol-4,5-bisphosphate 3-kinase catalytic subunit delta)
- BAHCC1 (BAH domain and coiled-coil containing 1)
- PHC1 (polyhomeotic homolog 1)
- KCNN1 (potassium calcium-activated channel subfamily N member 1)
- PTGDS (prostaglandin D2 synthase)
- ENC1 (ectodermal-neural cortex 1)
- AKAP13 (A-kinase anchoring protein 13)
- CACYBP (calcyclin binding protein)
- MTCL2 (microtubule crosslinking factor 2)
- HTR6 (5-hydroxytryptamine receptor 6)
- GSK3A (glycogen synthase kinase 3 alpha)
- CELF2 (CUGBP Elav-like family member 2)
- RPL23 (ribosomal protein L23)
- BCL2A1 (BCL2 related protein A1)
- TNS2 (tensin 2)
- FOXN3 (forkhead box N3)
- EIF2AK1 (eukaryotic translation initiation factor 2 alpha kinase 1)
- PER2 (period circadian regulator 2)
- ZCCHC24 (zinc finger CCHC-type containing 24)
- IQCK (IQ motif containing K)
- TRIM29 (tripartite motif containing 29)
- MAFB (MAF bZIP transcription factor B)
- CACNG1 (calcium voltage-gated channel auxiliary subunit gamma 1)
- GJA8 (gap junction protein alpha 8)
- BCKDHB (branched chain keto acid dehydrogenase E1 subunit beta)
- TBXT (T-box transcription factor T)
- MFAP5 (microfibril associated protein 5)
- ALDH3A1 (aldehyde dehydrogenase 3 family member A1)
- PRAMEF11 (PRAME family member 11)
- LINC01587 (long independently transcribed non-coding RNA 1587)
- FBXO2 (F-box protein 2)
- KCNJ1 (potassium inwardly rectifying channel subfamily J member 1)
- BMP10 (bone morphogenetic protein 10)
- DZANK1 (double zinc ribbon and ankyrin repeat domains 1)
- MYO7A (myosin VIIA)
- SLC17A7 (solute carrier family 17 member 7)
- HTR1F (5-hydroxytryptamine receptor 1F)
- RIPOR1 (RHO family interacting cell polarization regulator 1)
- MMP16 (matrix metallopeptidase 16)
- RARRES2 (retinoic acid receptor responder 2)
- MPP3 (MAGUK p55 scaffold protein 3)
- PIK3R5 (phosphoinositide-3-kinase regulatory subunit 5)
- NTRK2 (neurotrophic receptor tyrosine kinase 2)
- PCDHGC3 (protocadherin gamma subfamily C, 3)
- PRUNE2 (prune homolog 2 with BCH domain)
- S100A4 (S100 calcium binding protein A4)
- PHF1 (PHD finger protein 1)
- CLTA (clathrin light chain A)
- MVP (major vault protein)
- SPN (sialophorin)
- ABHD6 (abhydrolase domain containing 6, acylglycerol lipase)
- VEGFB (vascular endothelial growth factor B)
- CD70 (CD70 molecule)
- PLPPR2 (phospholipid phosphatase related 2)
- SPRY4 (sprouty RTK signaling antagonist 4)
- KEL (Kell metallo-endopeptidase (Kell blood group))
- CDK13 (cyclin dependent kinase 13)
- ABCA7 (ATP binding cassette subfamily A member 7)
- ABCB9 (ATP binding cassette subfamily B member 9)
- BAZ1B (bromodomain adjacent to zinc finger domain 1B)
- PODNL1 (podocan like 1)
- LIME1 (Lck interacting transmembrane adaptor 1)
- FSCN1 (fascin actin-bundling protein 1)
- CRYGC (crystallin gamma C)
- CFAP410 (cilia and flagella associated protein 410)
- BIN1 (bridging integrator 1)
- ACVR1B (activin A receptor type 1B)
- CHM (CHM Rab escort protein)
- AIM2 (absent in melanoma 2)

Decreased expression (98):
- MAGEH1 (MAGE family member H1)
- DNM1 (dynamin 1)
- PCSK7 (proprotein convertase subtilisin/kexin type 7)
- TRMT1L (tRNA methyltransferase 1L)
- ZNF219 (zinc finger protein 219)
- ACTR8 (actin related protein 8)
- IMPDH1 (inosine monophosphate dehydrogenase 1)
- SHARPIN (SHANK associated RH domain interactor)
- RPL23AP32 (ribosomal protein L23a pseudogene 32)
- DSCAM (DS cell adhesion molecule)
- FGGY (FGGY carbohydrate kinase domain containing)
- SPSB1 (splA/ryanodine receptor domain and SOCS box containing 1)
- ACADSB (acyl-CoA dehydrogenase short/branched chain)
- ATP7B (ATPase copper transporting beta)
- ANKRA2 (ankyrin repeat family A member 2)
- FAM86C1P (family with sequence similarity 86 member C1, pseudogene)
- ZNF480 (zinc finger protein 480)
- ZNF14 (zinc finger protein 14)
- AP4M1 (adaptor related protein complex 4 subunit mu 1)
- SMAD7 (SMAD family member 7)
- LOC202181
- MRPL44 (mitochondrial ribosomal protein L44)
- PMP22 (peripheral myelin protein 22)
- CDK3 (cyclin dependent kinase 3)
- SYNJ2BP (synaptojanin 2 binding protein)
- STBD1 (starch binding domain 1)
- TET3 (tet methylcytosine dioxygenase 3)
- TRIM25 (tripartite motif containing 25)
- ZNF510 (zinc finger protein 510)
- DNAL4 (dynein axonemal light chain 4)
- MOCS3 (molybdenum cofactor synthesis 3)
- MRPL2 (mitochondrial ribosomal protein L2)
- TAF1A (TATA-box binding protein associated factor, RNA polymerase I subunit A)
- HLA-J (major histocompatibility complex, class I, J (pseudogene))
- SUV39H2 (SUV39H2 histone lysine methyltransferase)
- ZXDC (ZXD family zinc finger C)
- RECQL4 (RecQ like helicase 4)
- ARHGEF26 (Rho guanine nucleotide exchange factor 26)
- DYNC2H1 (dynein cytoplasmic 2 heavy chain 1)
- PRODH (proline dehydrogenase 1)
- NMRK1 (nicotinamide riboside kinase 1)
- OLFML3 (olfactomedin like 3)
- KLHL21 (kelch like family member 21)
- SPIDR (scaffold protein involved in DNA repair)
- FKBP5 (FKBP prolyl isomerase 5)
- PTCD2 (pentatricopeptide repeat domain 2)
- NPL (N-acetylneuraminate pyruvate lyase)
- PARD6A (par-6 family cell polarity regulator alpha)
- CHML (CHM like Rab escort protein)
- AEN (apoptosis enhancing nuclease)
- CCZ1B (CCZ1B vacuolar protein trafficking and biogenesis associated)
- LAMA3 (laminin subunit alpha 3)
- SNRPC (small nuclear ribonucleoprotein polypeptide C)
- CEP72 (centrosomal protein 72)
- RCOR3 (REST corepressor 3)
- SOX3 (SRY-box transcription factor 3)
- TWF2 (twinfilin actin binding protein 2)
- MIR22HG (MIR22 host gene)
- IER3IP1 (immediate early response 3 interacting protein 1)
- SND1 (staphylococcal nuclease and tudor domain containing 1)
- METTL16 (methyltransferase 16, RNA N6-adenosine)
- ERO1A (endoplasmic reticulum oxidoreductase 1 alpha)
- HMOX1 (heme oxygenase 1)
- PLEK2 (pleckstrin 2)
- ZBTB6 (zinc finger and BTB domain containing 6)
- CHAF1B (chromatin assembly factor 1 subunit B)
- CISH (cytokine inducible SH2 containing protein)
- OSMR (oncostatin M receptor)
- TEDC2 (tubulin epsilon and delta complex 2)
- ALDH1B1 (aldehyde dehydrogenase 1 family member B1)
- DUSP5 (dual specificity phosphatase 5)
- PRRG2 (proline rich and Gla domain 2)
- ZBTB10 (zinc finger and BTB domain containing 10)
- ITGA2 (integrin subunit alpha 2)
- YAP1 (Yes1 associated transcriptional regulator)
- STAG3L4 (STAG3 cohesin complex component like 4 (pseudogene))
- TPCN1 (two pore segment channel 1)
- TMEM183A (transmembrane protein 183A)
- PYCR3 (pyrroline-5-carboxylate reductase 3)
- TRAF6 (TNF receptor associated factor 6)
- RAPGEFL1 (Rap guanine nucleotide exchange factor like 1)
- RPL13P5 (ribosomal protein L13 pseudogene 5)
- CEP85 (centrosomal protein 85)
- CRABP1 (cellular retinoic acid binding protein 1)
- BTF3P12 (basic transcription factor 3 pseudogene 12)
- TMA16 (translation machinery associated 16 homolog)
- BRAF (B-Raf proto-oncogene, serine/threonine kinase)
- SLC2A6 (solute carrier family 2 member 6)
- LRRC61 (leucine rich repeat containing 61)
- ANKEF1 (ankyrin repeat and EF-hand domain containing 1)
- PIGZ (phosphatidylinositol glycan anchor biosynthesis class Z (Gwada blood group))
- SMG1 (SMG1 nonsense mediated mRNA decay associated PI3K related kinase)
- LMCD1 (LIM and cysteine rich domains 1)
- PLA2G10 (phospholipase A2 group X)
- WDCP (WD repeat and coiled coil containing)
- B4GALT2 (beta-1,4-galactosyltransferase 2)
- MORC3 (MORC family CW-type zinc finger 3)
- ASB6 (ankyrin repeat and SOCS box containing 6)
